LJP006 LNCAP 24H-AT-7519-3.33
Homo sapiens, Enrichr library LINCS L1000 Chem Pert

Set type: genes differentially expressed after treatment with a drug or compound
Resource: https://clue.io/

Up-regulated or higher (139):
- A2M (alpha-2-macroglobulin)
- ADD3 (adducin 3)
- ADIRF (adipogenesis regulatory factor)
- ALB (albumin)
- ALDH5A1 (aldehyde dehydrogenase 5 family member A1)
- ALOX5 (arachidonate 5-lipoxygenase)
- ANPEP (alanyl aminopeptidase, membrane)
- ANXA1 (annexin A1)
- APOE (apolipoprotein E)
- AQP9 (aquaporin 9)
- AREG (amphiregulin)
- ARL4C (ARF like GTPase 4C)
- BBOX1 (gamma-butyrobetaine hydroxylase 1)
- BHLHE41 (basic helix-loop-helix family member e41)
- C5AR1 (complement C5a receptor 1)
- C6orf62 (chromosome 6 open reading frame 62)
- CAST (calpastatin)
- CCL4 (C-C motif chemokine ligand 4)
- CD14 (CD14 molecule)
- CD52 (CD52 molecule)
- CD74 (CD74 molecule)
- CDKN1A (cyclin dependent kinase inhibitor 1A)
- CHI3L1 (chitinase 3 like 1)
- CHN1 (chimerin 1)
- CLC (Charcot-Leyden crystal galectin)
- CLEC2B (C-type lectin domain family 2 member B)
- COL1A1 (collagen type I alpha 1 chain)
- CPB1 (carboxypeptidase B1)
- CRABP2 (cellular retinoic acid binding protein 2)
- CSTA (cystatin A)
- CTTN (cortactin)
- CXCL8 (C-X-C motif chemokine ligand 8)
- CYP4B1 (cytochrome P450 family 4 subfamily B member 1)
- DAB2 (DAB adaptor protein 2)
- DEFA4 (defensin alpha 4)
- DEFB1 (defensin beta 1)
- DENND2D (DENN domain containing 2D)
- DNAJC6 (DnaJ heat shock protein family (Hsp40) member C6)
- DSP (desmoplakin)
- DST (dystonin)
- ECHDC2 (enoyl-CoA hydratase domain containing 2)
- ECM1 (extracellular matrix protein 1)
- EGR1 (early growth response 1)
- EMX2 (empty spiracles homeobox 2)
- ENO2 (enolase 2)
- EPAS1 (endothelial PAS domain protein 1)
- EPCAM (epithelial cell adhesion molecule)
- EPHX1 (epoxide hydrolase 1)
- ESR1 (estrogen receptor 1)
- FABP4 (fatty acid binding protein 4)
- FAM107A (family with sequence similarity 107 member A)
- FAP (fibroblast activation protein alpha)
- FCER1G (Fc epsilon receptor Ig)
- FGFR3 (fibroblast growth factor receptor 3)
- FKBP1A (FKBP prolyl isomerase 1A)
- FOLR1 (folate receptor alpha)
- FTH1 (ferritin heavy chain 1)
- G0S2 (G0/G1 switch 2)
- GABARAPL1 (GABA type A receptor associated protein like 1)
- GPNMB (glycoprotein nmb)
- GPR137B (G protein-coupled receptor 137B)
- GPX3 (glutathione peroxidase 3)
- GSTP1 (glutathione S-transferase pi 1)
- H1-2 (H1.2 linker histone, cluster member)
- HLA-B (major histocompatibility complex, class I, B)
- HLA-DQA1 (major histocompatibility complex, class II, DQ alpha 1)
- HLA-E (major histocompatibility complex, class I, E)
- HLA-G (major histocompatibility complex, class I, G)
- HMOX1 (heme oxygenase 1)
- HOXB2 (homeobox B2)
- HP (haptoglobin)
- IDS (iduronate 2-sulfatase)
- IER3 (immediate early response 3)
- IER5 (immediate early response 5)
- IFI16 (interferon gamma inducible protein 16)
- IGFBP2 (insulin like growth factor binding protein 2)
- IGFBP5 (insulin like growth factor binding protein 5)
- IGFBP7 (insulin like growth factor binding protein 7)
- IL1R1 (interleukin 1 receptor type 1)
- ISG15 (ISG15 ubiquitin like modifier)
- JAG1 (jagged canonical Notch ligand 1)
- KLK6 (kallikrein related peptidase 6)
- KRT19 (keratin 19)
- KRT8 (keratin 8)
- LGALS3 (galectin 3)
- LOC100505650
- LYN (LYN proto-oncogene, Src family tyrosine kinase)
- LYPD1 (LY6/PLAUR domain containing 1)
- MEIS2 (Meis homeobox 2)
- MME (membrane metalloendopeptidase)
- MMP1 (matrix metallopeptidase 1)
- MMP19 (matrix metallopeptidase 19)
- MSLN (mesothelin)
- MT1E (metallothionein 1E)
- MT1F (metallothionein 1F)
- MUC16 (mucin 16, cell surface associated)
- MYOF (myoferlin)
- NBL1 (NBL1, DAN family BMP antagonist)
- NPIPB3 (nuclear pore complex interacting protein family member B3)
- NR2F1 (nuclear receptor subfamily 2 group F member 1)
- PCK1 (phosphoenolpyruvate carboxykinase 1)
- PLAT (plasminogen activator, tissue type)
- PLBD1 (phospholipase B domain containing 1)
- PRSS23 (serine protease 23)
- PTGS1 (prostaglandin-endoperoxide synthase 1)
- PTN (pleiotrophin)
- RBP4 (retinol binding protein 4)
- RGCC (regulator of cell cycle)
- SCNN1A (sodium channel epithelial 1 subunit alpha)
- SERPINA1 (serpin family A member 1)
- SERPINA5 (serpin family A member 5)
- SERPINF1 (serpin family F member 1)
- SERPING1 (serpin family G member 1)
- SFN (stratifin)
- SH3BGRL (SH3 domain binding glutamate rich protein like)
- SLC25A1 (solute carrier family 25 member 1)
- SNX10 (sorting nexin 10)
- SOCS2 (suppressor of cytokine signaling 2)
- SPARCL1 (SPARC like 1)
- SPON1 (spondin 1)
- STC1 (stanniocalcin 1)
- SULF1 (sulfatase 1)
- TFPI2 (tissue factor pathway inhibitor 2)
- TGFB1 (transforming growth factor beta 1)
- TGFBI (transforming growth factor beta induced)
- THBS1 (thrombospondin 1)
- THBS2 (thrombospondin 2)
- THY1 (Thy-1 cell surface antigen)
- TIMP3 (TIMP metallopeptidase inhibitor 3)
- TNFRSF21 (TNF receptor superfamily member 21)
- TPP1 (tripeptidyl peptidase 1)
- TRHDE (thyrotropin releasing hormone degrading enzyme)
- TRIB2 (tribbles pseudokinase 2)
- TYROBP (transmembrane immune signaling adaptor TYROBP)
- VTCN1 (V-set domain containing T cell activation inhibitor 1)
- WFDC2 (WAP four-disulfide core domain 2)
- WT1 (WT1 transcription factor)
- XIST (X inactive specific transcript)
- ZMAT3 (zinc finger matrin-type 3)

Down-regulated or lower (78):
SCAND1, ALCAM, TOB1, DDIT4, DDX3Y, TBP, VPS26A, SEPTIN9, BCL11B, IMPA2, SEH1L, GALNT7, NFIB, AMD1, AK1, S100A7, SLC7A1, PIP4K2B, TMEM97, SLC16A3, MYC, CXCL5, CDC25B, NKX3-1, LBR,
PNP, MBNL1, PDZRN3, SLN, CDK19, GCH1, MPZL1, PLAC8, RAD23B, HSPA8, PROM1, DNAJB1, TSPO, COMMD3, EZH2, ACTA1, S100A8, DAG1, CDC123, DKK1, CDC20, RFX5, MEGF9, LIMCH1, ADGRG6,
ZBTB18, MYBPC1, MYL1, NUP85, CKS2, AGTR1, DCK, CXCL14, MED1, TSPAN8, CSGALNACT1, BRD3, ITGA6, MTUS1, CNOT7, ATP1B1, PLCB4, UAP1, HOXC6, RPL39L, CCNA2, MB, DLK1, TTN, TM4SF1,
CEBPA, XBP1, ECT2
